Gene set: XMD-1150
Species: Homo sapiens
Database: Enrichr library LINCS L1000 Chem Pert Consensus Sigs
Set type: genes differentially expressed after treatment with a drug or compound
Resource: https://maayanlab.cloud/sigcom-lincs/#/Download

Up-regulated or higher (241):
ABAT, ABCD3, ACLY, ACOT7, ACSL3, ACTB, ADI1, AGT, AHCYL2, AK1, AKIRIN1, AKR7A2, AKR7A3, ALDH2, ALDOA, ALDOC, ANKRD46, ARHGAP29, ARL3, ASCL1, ASMTL, ATP2A3, ATP5IF1, ATP6V0D1, ATP6V1A,
AURKAIP1, B3GNT2, BNIP3L, BRD2, CA2, CACNA2D2, CADM1, CALCA, CALM3, CAP1, CAPZB, CASP3, CCDC85B, CCDC92, CCNE2, CDKN1A, CDKN1C, CDS1, CEMIP2, CHCHD7, CHD4, CHGB, CHKA, CIRBP, CKB,
CKS2, CLIC3, COG2, CORO1C, COX6A1, CREG1, CRIP2, CRK, CRP, CSRNP2, CXCL13, DAG1, DCXR, DDX3Y, DHCR24, DHCR7, DIABLO, DLX2, DMXL2, DNAJB1, DNAJC6, DSE, DUSP10, DUSP14, DUSP5,
EEF1A2, EFNB2, EGR1, EGR3, EIF4A3, EIF4G3, ENAH, ENPP4, EPHX1, EZR, FAM117A, FAM50A, FGFR3, FKBP1B, FOSB, FUCA1, FYN, FZD7, G6PD, GDE1, GDI1, GNA11, GNAI2, GSTM3, HHEX,
HIGD1A, HSD17B12, HSD17B4, HSPA1A, HSPA4L, HSPA8, ID1, ID2, IDH2, IDI1, IER5, IFI6, IMPA1, INSIG1, INSR, ITGA6, JAK1, JPT1, JUNB, KCNK3, KCTD5, KIF1B, KIF2C, KLF10, KPNA2,
LAGE3, LAPTM4B, LBP, LGMN, LRPAP1, LSS, MAGEB2, MAP1LC3B, MARCKSL1, MLF1, MSMO1, MYO1B, MYO6, NAT1, NCAM1, NEU1, NLRP2, NOSIP, NPTX2, NR4A1, NR4A2, NXN, OAT, ODC1, ORM1,
ORMDL2, PAPSS1, PBX3, PCDH17, PCDH9, PCYOX1, PDPK1, PEG10, PER3, PIK3R3, PIP5K1B, PLA2G15, PLEKHF2, PLK2, PLXNA3, PNKP, PNP, POLB, POLR2L, POP5, POR, PPP1CC, PPP1R3C, PRDX1, PRKAR2B,
PRSS3, PTP4A1, RCOR1, REEP1, RGS2, RHOB, ROGDI, RPS4Y1, RRAGA, RSU1, RTN3, RUVBL2, RYBP, SC5D, SCD, SDC2, SERPINI1, SESN1, SGPP1, SIK1, SLC19A2, SLC25A4, SMYD3, SNRNP25, SOX9,
SPA17, SPTAN1, SPTSSA, SQLE, SSBP2, STK3, STUB1, STX12, STXBP1, TAX1BP3, TENT5A, TEX2, TFRC, TIMP3, TIPARP, TKTL1, TM7SF2, TMEM164, TNFSF9, TOB1, TPST2, TRAPPC4, TSC22D2, TSPAN13, TUBA1A,
TUBA4A, TUBB2A, TUBB3, TUBB4B, TUFT1, UBE2S, UBR5, UNC13B, VAMP3, VCL, VCP, WASHC4, WDR47, ZCCHC14, ZFP36, ZNF331

Down-regulated or lower (246):
ABHD4, ABLIM1, ACP6, ACSL5, ACTG2, ADGRE5, ADGRG1, ADORA2B, AHNAK, AKR1C3, AKT3, ALDH3A1, ALDH5A1, ANXA1, ANXA11, APOBEC3G, APOD, APOL3, APOL6, AQP3, ARHGDIB, ARHGEF2, ATF1, AZGP1, BCAT1,
BET1, BHLHE41, BMP7, BTN3A3, CA12, CALML3, CAPN2, CASP4, CBR3, CCDC91, CCNB1IP1, CD96, CDH6, CEACAM5, CEACAM6, CHRDL1, CLDN8, CLEC2B, CLN3, CNN1, COCH, COL1A2, COMT, CRABP2, CRYAB,
CRYBG1, CST1, CX3CL1, CXCL14, CYB561, DCTD, DDB2, DEK, DHRS3, DPP4, ECT2, EEF1AKMT3, EGFL6, EMP1, EMX2, ENPEP, ERAP2, ESR1, FABP4, FBL, FHL2, FKBP11, FMOD, FXYD3, FXYD5,
GABRP, GALNT12, GATAD1, GBP1, GBP2, GDF15, GIMAP4, GOLT1B, GPR171, GYPC, GZMA, HDDC2, HIGD2A, HIRA, HLA-DPB1, HMOX1, HOPX, HOXB2, HOXB7, ICAM3, IFI16, IFIT3, IFRD2, IGF1, IGF2BP3,
IGFBP6, IKBKE, IL15RA, IL27RA, IL7R, INAVA, ITK, JADE2, KDELR3, KEAP1, KIAA0753, KRT13, KRT14, KRT15, KRT17, KRT18, KRT19, KRT5, LAMB3, LETMD1, LMNB1, LOX, LPAR1, LPGAT1, LPP,
LRP10, LSM5, LY6D, LY6E, LY96, MAGOHB, MAPK13, MCTP1, MDK, MECOM, METTL9, MLPH, MMP7, MRPS35, MSLN, MUC16, MX2, MYC, MYH11, MYOF, N4BP2L2, NAGPA, NAV2, NKG7, NME4,
NMI, NOP53, NOTCH3, NSMAF, NTRK2, NUCB2, NUP62, OAS1, OAS2, P3H2, PARP2, PCGF1, PCOLCE, PDGFRL, PDLIM2, PDZK1IP1, PERP, PHF11, PIP, PKP1, PLAAT4, PLAC8, PLBD1, PLEKHA5, PLPP2,
POLE2, POSTN, PPARG, PSMB8, PSMB9, PTGER2, PTGIS, PTN, PYCR1, RAB25, RAD23B, RAD51AP1, RAP1GAP, RASGRP1, RCN1, RTP4, S100A2, SCD5, SCNN1A, SERPINA1, SERPINB2, SFRP1, SLC11A2, SLC2A10, SLC7A1,
SLC7A11, SMAGP, SNRPE, SORBS2, SORBS3, SP140L, SPARCL1, SPART, SPDEF, SPINK5, SPINT1, SPR, SPRY2, STAT6, STEAP1, SUV39H1, TACSTD2, TAPBP, TARP, TCERG1, TFF1, TFPI, TFPI2, TIMM9, TLE2,
TMEM268, TNFAIP6, TP53, TP63, TRIB3, TRIM14, TRIM22, TRIM29, TRIP6, TSKU, TSPAN8, TSPO, UFC1, VCAN, WFDC2, XBP1, YBX3, ZNF532, ZNF586, ZNF83, ZNF91
